BRD-K24308170
Homo sapiens, Harmonizome dataset LINCS L1000 CMAP Chemical Perturbation Consensus Signatures

Set type: small molecule perturbation
Association: gene-small molecule associations by differential expression of gene following small molecule perturbation
Measurement: gene expression by L1000 assay

Increased expression (300):
LAMA3, TBXA2R, MAPK13, TRH, SHB, PJA1, CCDC85C, PIH1D1, SEC61A2, CD34, FZD5, RET, CHAD, SLC2A1, PHAF1, CCL2, GDNF, PGRMC1, P2RX4, AQP5, MTERF3, TNIP2, UNC5B, VPS53, NPR2,
TINAGL1, WFDC1, APAF1, BMP4, RAB8A, SCIN, HPGDS, SPINK5, MTHFSD, UTS2, CTBP1, CERS6, CDCA4, GLTP, METTL8, PHB1, CXCR4, TBX3, SPAG4, OLA1, TBX6, MSX1, PTK6, TPH1, SLC35B1,
HFE, ARHGEF15, WNT11, FTL, ANO1, FCAR, PCBD1, VWA1, SLC28A1, IVL, PHC3, ADGRA3, LEF1, FZD10, PNMT, DSG1, KCNA4, LAMC3, OR12D2, SOWAHC, TSEN34, EDAR, AGPS, TBC1D2, PPP1CA,
HECW1, ANKRD40, PGLYRP4, OR7C1, WDR33, ADCYAP1R1, ADGRA2, RGCC, SLC5A5, NR2F6, RNF39, SH3PXD2A, PMVK, TMEM204, QDPR, GATB, ACSL5, ACKR2, SLC25A12, ZFHX4, GSTT2, ZNF493, NEURL1, PRKAG2, RBM34,
MMP26, IFNA6, OGFOD3, PRSS12, RAB40B, OGFOD1, GTPBP3, DBH, MAN2B2, L3MBTL1, SLC35H1, ENDOU, HYAL4, ADAMTS8, EIF5, MAGED2, DOK4, KCNC3, ZNF639, SERPINA10, EBF2, SLC8B1, DNAJC22, SCAND2P, WHRN,
KRT37, VSTM4, BABAM1, ADAMTS3, ACOX3, ABLIM3, EVA1B, CTDSPL, ENG, FKBP1B, KXD1, MFAP4, IL22RA1, FES, TMEM140, HTN1, PEX14, TBC1D19, KIF5A, RHOD, ASPSCR1, KRT1, ARHGEF4, LAGE3, TLK1,
SLC2A3, F2RL2, MFAP2, CNGB3, ARL6IP4, TSPAN9, HOXB5, ZNF132, DIO3, ZNF667, TSR2, GLT8D2, MYCT1, KLK13, CENPX, TCTN1, ACVR1B, EXPH5, COXFA4L2, AFF3, TLR2, FILIP1L, GNAT2, RHOBTB1, MBL1P,
ARHGAP24, SEMA4F, HIF1AN, ZNF821, ANO10, FAM32A, CDSN, LPAR1, APLNR, DENND2D, CDHR5, MAP3K12, UBL4A, IL36RN, PON2, TLK2, SYNC, SCN5A, ZNF770, ADCY3, VIM, DNAH2, ANXA10, RND3, HHAT,
ANKLE2, PTDSS1, SCTR, HLA-DPA1, ZNF586, SV2C, PALMD, EDNRA, LDB2, FCGRT, PRDX4, RMND1, BCL7C, MLH3, SCRN3, LSM4, DEFB4A, SYT2, EDN3, FAM3A, NOC3L, P2RX1, FOXP3, GTF2A1, DUSP6,
FBN2, FBXO40, CFDP1, BDKRB1, TAC1, DENND5A, FGF3, STX18, AKAP12, ATF7, RNH1, SLC17A4, HTR1E, OR2B2, ADIRF, MT4, ITPRID2, MECOM, HNRNPA3, HIBCH, FN3KRP, LIMS3, ERLIN1, DLK1, DRAM1,
KDM4B, EGFL7, SEC24C, ELAVL2, SLPI, TUBA1A, ANO3, SLC2A4RG, NELFA, PCDH12, NIPSNAP3B, MARCKS, TBC1D8B, PRPF31, ROR2, KCNMB3, PSD3, COX6A1, OTUB2, CIITA, PCDHGB6, PHACTR4, BCL9, TPK1, KLF8,
TPSG1, CXCL14, ATP2C2, ZNF426, OR2B6, NAALADL1, QSER1, TBX10, ZNF767P, TNFSF14, SIPA1L1, CCDC92, DDN, NRGN, SPRY1, ITM2C, GPR50, PAAF1, CHRNB3, TESMIN, ABCB11, EMP3, FCRL2, ZNF423, ADAM17

Decreased expression (259):
CENPM NAA50 MOK TM9SF2 BRD1 VAV1 ETF1 RGS13 ADI1 KHSRP GTF3C4 ROPN1B BIK SH2D1A GCNT1 SRF PRUNE1 MTREX HMGXB3 CD3G DRG1 ST3GAL5 BCL7A ATP6V1A GOLGA8A
ING2 SERTAD3 ARHGEF6 SLC5A6 GPNMB FOXJ1 TRIM33 SRCAP CAB39 PBRM1 CCN5 IFNW1 TESPA1 ZBTB16 NPTN CPVL EPS15 RRM2 CCNA2 ZNF106 TENM1 BTF3P11 CEP55 GYG2 RRP1B
CALB1 LNPEP CFAP45 PLA2G7 ETV7 UNC119B CYRIA BMAL2 CNNM1 CHST11 LCP1 DMXL2 IDE MIR22HG KRT81 MAPK1IP1L DGKI CREB1 SLC37A1 ATP2C1 ACTL8 FAM153A CERK BZW2 SUN1
CLSPN SMC4 PLA2G2D HOXD13 ZBED4 OR11A1 NOS2 ARIH2 TSPAN4 GABRP KCNJ16 DGKD SLC37A4 TRIB2 SC5D DTX3 FUBP3 CCDC88C GABRB3 SOCS2 ZBTB22 NEO1 GMDS ARHGAP19 ANKHD1
TRIM17 MORC2 MAN1A2 LINC02249 POMT1 C5orf15 CDC25A CAAP1 NDST4 SLC25A17 TOB2 HMGXB4 H2BC21 MTMR9 CADM1 NUP50 MIOS CCDC33 ADNP2 ST13 PHF10 SLC36A1 ERCC6L MEPE KDM3B
MAGEA11 IRX5 TTLL12 FNBP1 EIF3D RRAGD BCLAF1 CEBPD BUB1 RIPOR2 PRSS50 REG3A SLAMF1 RNASEL TEKT2 MYL1 INTS15 SLC23A2 GTF3C5 NR6A1 CSTF2 RAD51 HTR6 CCNI ZNF646
VTCN1 CSPP1 SLC30A5 OR3A3 PPWD1 GTSE1 BCL11B CLCNKB JMJD4 UBP1 DBF4 GALNT3 KLHL11 PANK4 SPDL1 GCDH TTC19 DHPS MC4R CRYGB BTBD1 CASP9 CHST4 CLDN7 PRKX
FBXW11 INTS3 KCTD5 PLXNB2 SGMS1 CSF2RA CD4 SETD1A USP1 MARCKSL1 AICDA PIK3R1 CEP76 POLDIP3 AOAH WRN AGAP2 MMP3 CTNND1 ZNF24 ADIPOR2 JAK2 PDE8B POU3F1 SCAMP5
ATXN10 GLO1 MTMR10 RASSF2 PSIP1 IL2RG TOP3A GTPBP4 TARP LPIN2 MYO3A TMEM87A H2BC13 RNF115 NUDT7 SLC8A1 RAC1 SF3A1 NUSAP1 SLC2A4 EN1 ZBTB14 CCNB1IP1 CCDC47 BCAS3
TST ADAMDEC1 RNF144A DECR1 MAML1 HAS2 FEN1 UBASH3A AGO4 EP300 SMCO4 ZNF232 PSME4 KLHL21 CD2 CBS HMMR BICRAL ERMP1 CRHR1 NUP133 RPUSD2 ICE1 CNNM4 MSL1
IL12RB2 TBC1D4 TFDP1 CDON ACAP1 TTC9 CCNA1 MARCHF6 TRMT9B
